Organism: Homo sapiens
Source: Enrichr library LINCS L1000 Chem Pert
Set type: genes differentially expressed after treatment with a drug or compound
Resource: https://clue.io/

Up-regulated or higher (95):
- AASS (aminoadipate-semialdehyde synthase)
- ADAM28 (ADAM metallopeptidase domain 28)
- ADAMTS7 (ADAM metallopeptidase with thrombospondin type 1 motif 7)
- ADCY9 (adenylate cyclase 9)
- ADCYAP1 (adenylate cyclase activating polypeptide 1)
- ADRA1A (adrenoceptor alpha 1A)
- AGL (amylo-alpha-1,6-glucosidase and 4-alpha-glucanotransferase)
- AGO2 (argonaute RISC catalytic component 2)
- ALG8 (ALG8 alpha-1,3-glucosyltransferase)
- AMHR2 (anti-Mullerian hormone receptor type 2)
- ANGPT2 (angiopoietin 2)
- AP1M2 (adaptor related protein complex 1 subunit mu 2)
- APBA1 (amyloid beta precursor protein binding family A member 1)
- APEH (acylaminoacyl-peptide hydrolase)
- ARIH1 (ariadne RBR E3 ubiquitin protein ligase 1)
- ATF2 (activating transcription factor 2)
- ATOSB (atos homolog B)
- ATP6V0A2 (ATPase H+ transporting V0 subunit a2)
- ATP8B2 (ATPase phospholipid transporting 8B2)
- BAP1 (BRCA1 associated deubiquitinase 1)
- BMP10 (bone morphogenetic protein 10)
- BRD3OS (BRD3 opposite strand)
- C11orf71 (chromosome 11 open reading frame 71)
- C1D (C1D nuclear receptor corepressor)
- C1orf35 (chromosome 1 open reading frame 35)
- CACNA1G (calcium voltage-gated channel subunit alpha1 G)
- CADM4 (cell adhesion molecule 4)
- CCDC59 (coiled-coil domain containing 59)
- CCND2 (cyclin D2)
- CDH3 (cadherin 3)
- CDK16 (cyclin dependent kinase 16)
- CHD1L (chromodomain helicase DNA binding protein 1 like)
- CHL1 (cell adhesion molecule L1 like)
- CLDN15 (claudin 15)
- CPN2 (carboxypeptidase N subunit 2)
- CRELD2 (CRELD disulfide isomerase 2)
- CYP51A1 (cytochrome P450 family 51 subfamily A member 1)
- DECR2 (2,4-dienoyl-CoA reductase 2)
- DICER1 (dicer 1, ribonuclease III)
- DMWD (DM1 locus, WD repeat containing)
- DNAJB4 (DnaJ heat shock protein family (Hsp40) member B4)
- DPY19L2P2 (DPY19L2 pseudogene 2)
- DYRK2 (dual specificity tyrosine phosphorylation regulated kinase 2)
- EDA2R (ectodysplasin A2 receptor)
- EPHA3 (EPH receptor A3)
- EPOR (erythropoietin receptor)
- EPS8 (EGFR pathway substrate 8, signaling adaptor)
- ERG (ETS transcription factor ERG)
- FKBP1A (FKBP prolyl isomerase 1A)
- GALR2 (galanin receptor 2)
- GJB3 (gap junction protein beta 3)
- H2BC8 (H2B clustered histone 8)
- HNRNPH2 (heterogeneous nuclear ribonucleoprotein H2)
- HSP90B1 (heat shock protein 90 beta family member 1)
- HTRA1 (HtrA serine peptidase 1)
- HUNK (hormonally up-regulated Neu-associated kinase)
- HUS1 (HUS1 checkpoint clamp component)
- IL16 (interleukin 16)
- INKA2 (inka box actin regulator 2)
- INPP5B (inositol polyphosphate-5-phosphatase B)
- ITIH3 (inter-alpha-trypsin inhibitor heavy chain 3)
- JAG2 (jagged canonical Notch ligand 2)
- KIF2A (kinesin family member 2A)
- LLPH (LLP homolog, long-term synaptic facilitation factor)
- MELK (maternal embryonic leucine zipper kinase)
- NPBWR2 (neuropeptides B and W receptor 2)
- NR0B2 (nuclear receptor subfamily 0 group B member 2)
- NR3C1 (nuclear receptor subfamily 3 group C member 1)
- NR3C2 (nuclear receptor subfamily 3 group C member 2)
- NTRK2 (neurotrophic receptor tyrosine kinase 2)
- OR2S2 (olfactory receptor family 2 subfamily S member 2)
- PAX8 (paired box 8)
- PDE4DIP (phosphodiesterase 4D interacting protein)
- PDLIM4 (PDZ and LIM domain 4)
- PIP (prolactin induced protein)
- PIP4K2A (phosphatidylinositol-5-phosphate 4-kinase type 2 alpha)
- PKLR (pyruvate kinase L/R)
- PMP22 (peripheral myelin protein 22)
- PRCP (prolylcarboxypeptidase)
- PSG1 (pregnancy specific beta-1-glycoprotein 1)
- PSORS1C2 (psoriasis susceptibility 1 candidate 2)
- PTPN6 (protein tyrosine phosphatase non-receptor type 6)
- PTPRC (protein tyrosine phosphatase receptor type C)
- RASL12 (RAS like family 12)
- RELB (RELB proto-oncogene, NF-kB subunit)
- RFPL2 (ret finger protein like 2)
- RFX1 (regulatory factor X1)
- SHTN1 (shootin 1)
- SLC38A7 (solute carrier family 38 member 7)
- SUV39H1 (SUV39H1 histone lysine methyltransferase)
- TAF1A (TATA-box binding protein associated factor, RNA polymerase I subunit A)
- TFDP2 (transcription factor Dp-2)
- TLL2 (tolloid like 2)
- ZZEF1 (zinc finger ZZ-type and EF-hand domain containing 1)
- ZZZ3 (zinc finger ZZ-type containing 3)

Down-regulated or lower (90):
CTTN, PYCR1, ACYP2, CCL11, SMNDC1, EPHX2, AMDHD2, ADK, RAB27A, ZNF783, IKBKE, BCL2L1, ITFG1, AMBN, NGRN, CEP164, AHNAK, CRBN, IGFBP1, CCN2, BAHD1, CDK7, IER3, CENPM, AP3S2,
ZNF79, LPGAT1, BRCA2, ADGRE5, CELF2, GNAS, ANO1, KIF5C, BABAM2, PIGV, GOSR1, ARHGAP25, DUSP1, CORT, ABLIM1, GZMB, CEP83, COX5A, KIF14, LIPA, DENR, FDFT1, HCG4B, PPP1R17, DCAF8,
CTRL, DOCK6, COPB2, CHD3, BHMT2, ACAT1, KRT8P12, NYX, ARL4C, FANCI, ZNHIT2, BUD31, POLR2E, SMARCC1, AKT3, ADGRB1, EDNRB, CLCN7, GNPAT, KXD1, AFM, ABCG1, EMC8, CNOT4, DDX10,
ATF6, ARL1, GAL, ATXN7L1, DEFB1, CCHCR1, CD320, SMARCA4, EXO5, GALK2, SORBS3, FMO2, HSD17B11, NOTCH1, FPR3

Set: CPC006 WSUDLCL2 6H-curcumin-48.0
